Gene list: CRCGN015_MCF10A.TP53.M_24H:O14
Species: Homo sapiens
Database: Harmonizome dataset Carcinogenome Chemical Perturbation Carcinogenicity Signatures
Description: catechol 32.97 um perturbation at 24 h in MCF10A.TP53.M (Carcinogenome)
Set type: small molecule perturbation
Association: gene-small molecule perturbation associations by differential expression of gene following small molecule perturbation
Measurement: gene expression by L1000 assay

Increased expression (87):
TOPBP1, CXCR4, RPL39L, TIMM22, CHEK1, RAB21, DNM1, ACAA1, POLE2, DENND2D, FZD1, PDLIM1, WASHC5, TCTN1, FCHO1, CRELD2, CCNA1, MMP2, SMIM40, RALA, CHKB, FANCF, DSCC1, PCSK1N, HTRA1,
METTL16, CENPI, ATAD2, HAUS6, WDHD1, LY6H, NCS1, CORO1A, ARHGAP11A, KLK10, R3HCC1L, METTL2A, TIMP2, IREB2, PARPBP, ABCF1, OSBPL10, TNKS2, SIX6, CTRL, LRRC37A3, SUPV3L1, WDR76, MT-ND5, SIX3,
ARHGAP8, MMP13, S100A5, ABHD11, IFNAR1, PRIM2, CDK3, IGFBP3, CALY, POLR1F, CENPQ, ZNF334, ARSJ, FAAP100, ZNF273, EIF5A2, GNRH1, ZNF107, FSHB, SERHL2, STX4, ZNF669, MATN3, ARL4C, HYOU1,
FIRRM, PEG10, CAPN1, TRAPPC6A, H2BC21, KCNK12, PSPH, ALDH3B2, KIF18A, IL26, DNMT3A, DYNLT3

Decreased expression (32):
- DHRS7 (dehydrogenase/reductase 7)
- BAG3 (BAG cochaperone 3)
- PCNA (proliferating cell nuclear antigen)
- TEX10 (testis expressed 10)
- ADI1 (acireductone dioxygenase 1)
- PRCP (prolylcarboxypeptidase)
- THAP11 (THAP domain containing 11)
- REXO2 (RNA exonuclease 2)
- LPGAT1 (lysophosphatidylglycerol acyltransferase 1)
- IDH3B (isocitrate dehydrogenase (NAD(+)) 3 non-catalytic subunit beta)
- AKR7A2 (aldo-keto reductase family 7 member A2)
- MGST2 (microsomal glutathione S-transferase 2)
- TMEM230 (transmembrane protein 230)
- CAB39 (calcium binding protein 39)
- FOXO4 (forkhead box O4)
- SNRPB (small nuclear ribonucleoprotein polypeptides B and B1)
- ALDH18A1 (aldehyde dehydrogenase 18 family member A1)
- S100P (S100 calcium binding protein P)
- ATP1B3 (ATPase Na+/K+ transporting subunit beta 3)
- FAM53C (family with sequence similarity 53 member C)
- POLR1A (RNA polymerase I subunit A)
- TCN1 (transcobalamin 1)
- CD320 (CD320 molecule)
- CD81 (CD81 molecule)
- EIF4A3 (eukaryotic translation initiation factor 4A3)
- KRT14 (keratin 14)
- DECR1 (2,4-dienoyl-CoA reductase 1)
- TMEM59 (transmembrane protein 59)
- RBBP7 (RB binding protein 7, chromatin remodeling factor)
- EP400 (E1A binding protein p400)
- ITPA (inosine triphosphatase)
- TIMP1 (TIMP metallopeptidase inhibitor 1)
